# LJP005 MCF7 24H-dasatinib-10

Organism: Homo sapiens
Source: Enrichr library LINCS L1000 Chem Pert
Set type: genes differentially expressed after treatment with a drug or compound
Resource: https://clue.io/

Up-regulated or higher (39):
ADGRG6, CPE, CXCL12, CXCL14, FCGBP, FST, FXYD3, GPX3, GSTM3, GUSBP11, H1-0, HEBP2, HERPUD1, HLA-DQA1, HMGN3, IFI27, IGLV2-23, ITM2C, LST1, MFAP5, MUC5B, MXRA5, MZB1, NPTX2, NUCB2,
POU2AF1, PYCARD, QPRT, RAB4A, RAP1GAP, RFX5, SELENOP, SLPI, SPDEF, TERT, TMPRSS3, TNFSF10, VAMP8, WFDC2

Down-regulated or lower (41):
- CDC42EP3 (CDC42 effector protein 3)
- HSD11B1 (hydroxysteroid 11-beta dehydrogenase 1)
- IPO5 (importin 5)
- IFRD2 (interferon related developmental regulator 2)
- LSM6 (LSM6 homolog, U6 small nuclear RNA and mRNA degradation associated)
- TMEM100 (transmembrane protein 100)
- MICAL2 (microtubule associated monooxygenase, calponin and LIM domain containing 2)
- ACSL1 (acyl-CoA synthetase long chain family member 1)
- PDGFRA (platelet derived growth factor receptor alpha)
- MAP3K5 (mitogen-activated protein kinase kinase kinase 5)
- TMEM47 (transmembrane protein 47)
- RGS13 (regulator of G protein signaling 13)
- SMAD3 (SMAD family member 3)
- MMP12 (matrix metallopeptidase 12)
- RANBP1 (RAN binding protein 1)
- GPRC5A (G protein-coupled receptor class C group 5 member A)
- ADRB2 (adrenoceptor beta 2)
- PTGS2 (prostaglandin-endoperoxide synthase 2)
- RHOBTB3 (Rho related BTB domain containing 3)
- SLC37A4 (solute carrier family 37 member 4)
- GPM6B (glycoprotein M6B)
- ME2 (malic enzyme 2)
- TFRC (transferrin receptor)
- TUBB4B (tubulin beta 4B class IVb)
- TUBB3 (tubulin beta 3 class III)
- NAV3 (neuron navigator 3)
- ENC1 (ectodermal-neural cortex 1)
- ODC1 (ornithine decarboxylase 1)
- TUBA4A (tubulin alpha 4a)
- PFKP (phosphofructokinase, platelet)
- MSH6 (mutS homolog 6)
- TDO2 (tryptophan 2,3-dioxygenase)
- SRPX2 (sushi repeat containing protein X-linked 2)
- INPP4B (inositol polyphosphate-4-phosphatase type II B)
- GATM (glycine amidinotransferase)
- EGFR (epidermal growth factor receptor)
- C6orf62 (chromosome 6 open reading frame 62)
- CHIT1 (chitinase 1)
- LPL (lipoprotein lipase)
- FAS (Fas cell surface death receptor)
- FGFR3 (fibroblast growth factor receptor 3)
